Organism: Homo sapiens
Source: Harmonizome dataset LINCS L1000 CMAP Chemical Perturbation Consensus Signatures
Set type: small molecule perturbation
Association: gene-small molecule associations by differential expression of gene following small molecule perturbation
Measurement: gene expression by L1000 assay

Increased expression (231):
HADHA, COQ3, PSMB9, UBE2L6, PSMB8, SLC25A20, ZNF76, COA1, S100A4, CRYL1, ECH1, CD3G, TWSG1, RAMP2, GSTT1, GRHPR, ITGAE, BLVRA, COASY, ATP5IF1, RTCA, SDHC, COLEC12, NKX2-5, THBS3,
TBL2, FYN, PRRX2, DUSP14, VAMP5, DNALI1, CITED1, MAP2K6, EFNB3, PBK, TBX1, SRGN, NENF, TMEM165, HCP5, RARRES1, SCRG1, C17orf75, MRPS10, H2AC14, HLA-DMA, C1QL1, FEZ1, NUDT2, MPC2,
SNRNP27, IGFBP3, NIPSNAP2, TRNAU1AP, TM2D1, DHX58, CDK5, PIGH, PGAP1, TMEM74B, GMCL1, POP4, GUCY2D, PIR, MIA, ETFDH, PDE1B, RNF7, TNNI3, ACP5, NFU1, MICA, CD8B, H2BC9, TMEM187,
PDCD2, SH2D1A, DYNLT1, SH3BGR, POLDIP2, NELFE, TSPAN3, BOLA1, IRAK4, SLC35A3, MTO1, PTGS2, APOO, NRN1, PLA2G4A, KAZALD1, H4C7, S100A13, LEF1, H1-2, IL11RA, GPX3, FPR3, SAP30, S100A3,
MSMB, PPP1R2, TFDP2, PEX7, KLHL11, RWDD2A, ECI2, DECR1, GLO1, ACAN, PDE6D, PRDM13, RAMP1, TMED10, GTF2H5, RAP1B, RNASE1, H2AC8, MDK, CIDEC, CARD14, DNAJC17, ATP6V1F, RNF5, DNAJC8,
ADGRG2, WIF1, MRAS, PARP11, ANG, FAM162A, RLN1, ORMDL2, RCN2, PRAME, IFI16, CASP6, NIPSNAP1, FGF3, GLCE, ZNF266, TIA1, FZD9, HOXD10, HLA-C, ANTXR1, MKLN1, KLRD1, NDUFAF3, MYCBP,
CNPY2, CIAO2B, KRCC1, CAPZA2, FGF6, FZD8, CREM, SH3GL3, MRS2, PRCP, RPA2, SAR1B, CIB2, PDPN, DLX4, NUDT6, PRELID3B, CBR1, BCAP29, SLC38A6, FBXL5, FRG1, RHEBP1, C1GALT1C1, SPATS2,
PLA1A, TMEM208, RHOT1, GFRA2, ZNF7, HEXB, TSN, ACOT13, SUSD5, ABCD1, STEAP1, NEUROG2, HMGN4, KLHDC2, MMP10, PEX13, CAV2, ABHD6, KLRC3, TUBA3D, PHF11, LIN7B, TRPM8, NAA11, HTATIP2,
ACTL8, KLHL7, SMARCD3, GFOD3P, CLK2, ITGA10, TM6SF1, MLX, DGUOK, DNAL4, MAPKAPK5, LCMT1, NEK3, ARL1, TMT1A, DEF8, HSD17B1, STAMBP, ABCD3, PPP1R1A, NDUFB11, ANKRA2, ACTR6, BTN3A1, GNAL,
P3H4, TRAPPC13, LSM8, HLA-F, MRPL35, AUP1

Decreased expression (244):
PTPN1 RAB3GAP1 MTUS2 SMG7 JUP ZBTB7A DALRD3 PDGFRB ZMIZ1 CPNE1 ZNF444 KAT6B KLF7 ARID3A BAHCC1 CCND1 AEN KHDRBS3 SLC8A2 CDC42EP2 INSR LARP4B RRP12 ART4 CACNA1D
LHPP VPREB1 NUCLEOLIN KLF13 ZBTB43 STAU1 PTPRN PLXNA2 SLC38A10 SCGN DNMT3B PPP2R5E ADGRE3 KCNK3 NOP2 EFNB2 RYBP IPCEF1 TRPV5 NOC2L TMCC2 NUFIP1 DCAF13 DDX42 FOS
GMEB2 P2RX1 URB2 SMG5 TLN2 LAT2 PABPC4 AHCTF1 ELL PPP1R10 RAP2B NLRP3 ACTN1 PLA2G1B ADCYAP1 TUBB4B SAE1 PABPC1 PPP6R3 FOXO3 NOL9 AREL1 LAS1L ZNF281 HTN3
UTP3 NRXN3 IL1RAPL2 DENND3 SPTA1 UAP1L1 UNC13A HTN1 MBNL3 PTBP1 RNPS1 GATAD2A CHST7 CETN1 JUND INTS11 CHD4 NFAT5 THBD TAS2R16 TMEM212 SIRPB1 SLC18A1 PTEN EEF2
LRRK1 ATP2A3 SHBG PID1 PPM1G ERC1 FOSB ANKRD11 RNF220 KPNA1 CAMSAP1 DDX27 LILRA3 KLF2 LASP1 RIC3 EGLN2 CDK5R2 CSPP1 EPHA2 PRG2 HMGXB3 ATG10 SFPQ IER2
MEGF9 RBM12B PRMT2IP MICAL1 ZNF512B STARD13 THADA TCL6 SRPRB C2CD3 TNS3 DDX41 MYF5 TMCC1 ADGRB3 PIP5K1C CELF1 PIAS4 CXXC1 TCEAL4 ZBTB38 PLCB4 DNAJC6 SEM1 SPATS2L
KIF3B LDB1 ACE2 TTBK2 STIP1 MAML1 RGS5 LMNA AGTR2 ELAVL3 USP8 ADGRL2 INPP5A SRSF6 POLRMT TXLNA PTPRT USP22 MAP2K2 IRGQ SVIL TSLIG3A THSD7A IRAK3 MIS18BP1
TSC22D2 SCN2B CMAHP RPH3A MCM4 ARFGEF2 KMT5B KCND3 ARHGAP35 HTR2A DBN1 MKNK2 PCF11 IQCC UPF1 EHD1 TSR3 FTSJ3 TCF7L2 SLC9A8 CELF2 SERPINF2 GAREM1 RBPMS FBXO7
NOP53 GSK3B DDIT3 KIF1A DMD MRPL4 SCAMP5 GON4L SPIN1 CBFA2T3 PEX14 AMMECR1 PIPOX MAST2 STUB1 NSD2 ACTN4 HELZ TAF5L SCGB2A2 AAR2 ENC1 RPA4 OTUB1 SDC4
PHF24 UTP20 LARP1 MYH9 RUNX1 PRKD2 TNF OR1F1 LRP6 HUNK RACK1 SARS1 OR10H3 TRIM8 RAB11FIP3 SLC38A1 SQSTM1 C2CD2L CACTIN

Gene set: BRD-K70412800
